Organism: Mus musculus
Source: Enrichr library Gene Perturbations from GEO
Set type: genes differentially expressed after knockdown, knockout, mutation or overexpression of the named gene
Resource: http://www.ncbi.nlm.nih.gov/geo/

Up-regulated or higher (344):
Ctsl, Stmp1, Ube2n, Gm10221, Ankrd2, Gadd45a, Gas1, Ppib, Rpl13, Txndc5, Laptm5, Eif4a2, Ndufb10, Mgp, Sdhd, Arl6ip5, Lcp1, Rpl10a, Cfl1, Hsp90b1, Mup1, Rps7, Eno3, Morf4l1, Lamp1,
Ccl8, Crip1, Meg3, Bud31, Csrp3, Hif1a, Cd74, Ctsb, Gpc1, Tmed2, Sfr1, Ccr2, Cebpd, Fscn1, Rsph1, Ifi211, Psmb5, Serinc3, Mzt2, Rcan1, Dscaml1, Col5a2, Amot, Col3a1, Plac8,
Ran, Sgk1, Cct4, Rack1, Rpl10, Gm15772, Zfp787, Mthfs, Atp2a1, Anp32b, Stbd1, Cstb, Tpm4, Rpl18, S100a4, Gabarap, Cd24a, Rpl28, Pabpc1, B2m, Cd164, Macf1, Gpi1, Ctss, Akirin2,
Arpc3, Dnaaf10, Rps11, Rpl5, Marcks, Rpl7, Tubb6, Rps5, H2-Q7, Acta2, Tmem165, Npc2, Lgals3, H2-Aa, Txn1, Rpl37, Apoe, Tnni1, Tuba1a, Arhgdib, Eno1b, Tuba1c, Lmo7, Arf1, Lgals1,
H2-K2, Mest, Cdc42, Ahnak, Rpl3, Mmp14, Tyrobp, Rps19, Ftl1-ps2, Prdx1, Cdkn1c, Rps3a1, Igsf10, Rpl21, Rrad, App, Rpl37a, Nucleolin, Atp1b3, Myl4, Cltc, Timp1, Angptl2, Rpl7a, Anxa2,
Maged2, H2ac6, S100a6, Msn, Eef1a1, Mt1, Lgmn, Ccl2, Sat1, Rps16-ps2, H2-D1, Jpt1, Postn, H2-Eb1, Ccn2, Myadm, Cyba, Psap, Arl2bp, Anxa5, Rpl27a-ps4, Ckm, Ly6c1, Lmna, Rps15a,
Pgam1, Psmc2, Clic1, Fmod, Gstp1, Ptms, Rpl23a, Ssr3, Fbln2, Cd63, Ybx1, Psma2, Ctnnb1, Flot1, Hint1, Plp2, Cox6a2, Prmt1, Tmod3, Smdt1, Kdelr1, Thbs1, Prdx5, Ankrd1, Tubb5,
Ptma, Errfi1, Psmb3, Mt2, B4galt1, H3f3b, Tmsb4x, Col6a3, Tagln2, C1qa, S100a11, Sparc, Rhob, H2-T13, C1qc, Lum, Dcn, Elob, Rps27a, Psmd6, Atp5if1, Ddit4, C1qb, 2210016L21Rik, Anxa1,
Psma6, Akr1b8, Akr1a1, Atp5mj, Atp6v0e2, Igf2bp2, Clu, Ly6a, Tuba1b, Ly6e, Cnbp, Tnnc2, Dbi, Aamdc, Rad21, Gnai2, Hspa8, Tmem176b, Uqcrh, Rpl8, Vcl, Hspa5, Emp1, Laptm4a, Psmc6,
Brk1, Sprr2i, Erh, D18ERTD232E, Gm10845, Chrna1, Gapdh, Rps23, Ppia, Sec61a1, Septin9, H2-Ab1, Prkar1a, Myog, Srsf6, Lyz2, Cd9, Cd53, Oga, Ctsd, Cd14, Pkig, Mfap5, Hmgn1, Igf2,
Twf2, Rps26, Fhl1, Ugdh, Nfkb1, Cacng1, H2-K1, Serp1, Reep5, Map1lc3b, Top1, Rps27rt, Inpp4a, Plpp1, Myl1, Peg3, Lamp2, Serpinh1, Mir686, Rps3, Tspo, Casq1, Pdia3, Tsc22d1, Myh3,
Tmed10, Myh4, Ifitm3, Plk3, Tnnt1, Septin7, Lilrb4b, Fn1, H2az1, Ifi27, Atp5c1-ps, Dap, Pcdha12, Cnn3, Msrb1, Ndufa13, Pnp, Sprr2g, Hmox1, Surf4, Azin1, Rps18-ps6, Mpeg1, Abcd1, Morf4l2,
Napa, S100a10, Bgn, Aopep, Cog6, Rabggtb, Cox6a1, Rnaset2a, Actr3, Actg1, Arl1, Ppp1r3c, Fos, Serpinb6a, Selenof, Gatm, Kif22, Rpl36, Ndfip1, Serping1, Spp1, Ccl9, Col6a2, Gm11847, Itm2b,
Bin1, Myf6, Add1, Dynll1, Tmsb10, Fyttd1, Ndufb3, Arpc2, Tubb2a, Acta1, Pomp, Hcfc1r1, Atp6v0c, Dstn, Gm6570, Rbm3, Esd, Cav3, Npm1

Down-regulated or lower (256):
Spop, Hsp90ab1, Ndufab1, Phpt1, Uqcr10, Xpr1, Tnks2, Zmynd11, Mpc2, Ndufb5, Uqcrb, Slc37a4, Atp1a2, Ptp4a2, Hdgf, Pgm2, Rplp0, Capza2, Art3, Mrps31, Fh1, Epn1, Ica1, Rab12, Rtn4,
Cs, Timm23, Paip2b, Eif4ebp2, Map7d1, Hbb-b2, Mapt, Bzw2, Plekhb2, Tpm3, Sgca, Snrpb, Romo1, Ppp2r5a, Marchf6, Pla2g12a, Rps2, Dynll2, Ndufa9, Mat2a, Me1, Atp5f1e, Rbm38, Acyp2, Mlf1,
Cox7c, Atg2a, Prdx3, Gstm1, Arfgap2, Gys1, Nudt3, Pnpla2, Rnasek, Suclg1, Myl3, Eif1, Ak1, Dmpk, Vdac3, Pabpc4, Psma3, Gcdh, Plec, Hbb-b1, Usp2, Cox7a1, Ppp3ca, Hdlbp, Zfp91,
Krtcap2, Pde4dip, Tmem126a, Ldb3, Myh1, Sh3bgr, Calm1, Ndufc1, Cox8b, Sun2, Cacna1s, Pgam2, Rps10, Ccng1, Pdha1, Oxct1, Isca1, Tpm2, Atp5f1a, Aco2, Sdhc, Coq9, Ptp4a3, Mllt3, Hba-a1,
Carm1, Slc25a4, Krtap5-1, Cmbl, Uqcrc2, Ube2b, Ank1, Ndufa8, Mgst3, Cyc1, Rpl41, Aqp4, Myom2, Crat, Actn3, Actc1, Anxa6, Myoz1, Samm50, Dld, Ndufb11, Prnp, Rps6ka2, Abcb4, Rps28,
Eef1a2, Capzb, Psmb7, Ldha, Scd1, Ramp1, Rnf11, Ctbp1, Adss1, Mfn1, Nek7, Ube2l3, Mybph, Eif3j1, Tmem119, Rpl19, Alas1, Retreg1, Ech1, Ube2g1, H1f2, Rnf10, Myom1, Pptc7, Ndufv1,
Nrep, Ndufs2, Ube2r2, Atp5mk, Polr2l, H19, Sar1b, Gm12693, Dnase1l1, Tpt1, Tcea3, Tmem109, Gstm5, Fkbp8, Fmc1, Gsk3a, H3c14, Cox6c, Myl2, Mbnl1, Ndufs1, Trp53inp2, Ryr1, Stim1, Acot13,
Ndufb9, Fxyd1, Plac9, Pygm, Atl2, Park7, Ckmt2, Dynlt1a, Sdhb, Pkm, Sf3a2, Sucla2, Adam5, Egln1, Ppm1a, Idh3a, Nrdc, Cib2, Csde1, Srpra, Pxmp2, Erdr1x, Tpi1, Atp5po, Cst3,
Bpgm, Entpd4, Actb, Ankrd28, Kif1c, Chchd3, Mef2d, Amd2, Ubc, Anxa11, Gatd3a, Coq10a, Krtap3-1, Rtn2, Higd2a, Mrpl23, Slc2a4, Tff1, Ndufv2, Pigr, Ank, Tle5, Ndufa11, Dym, Hba-a2,
Ogdh, Fth1, Uqcrq, Nkiras1, Nfix, Mdh2, Ndufs6, Svil, Ndufa5, Gaa, Cdh5, Bckdk, Myh7, Clcn1, Ss18l2, Aimp2, Rps24, Atp5f1c, Gpd1, Ivd, Rhoq, C2cd2, Mb, Ilrun, Uqcrc1,
Ybx3, Chchd10, Mt3, Gng5, Ccdc6, Uqcr11

Gene list: Dmd Deficiency mouse GSE1025 sample 922
Study: GSE1025
